Organism: Homo sapiens
Source: Enrichr library HDSigDB Human 2021
Set type: gene signatures collected for Huntington's disease research
Resource: https://www.hdinhd.org/

Genes (128):
- MS4A6A (membrane spanning 4-domains A6A)
- PPT2 (palmitoyl-protein thioesterase 2)
- FBXO33 (F-box protein 33)
- CDC14A (cell division cycle 14A)
- HADHA (hydroxyacyl-CoA dehydrogenase trifunctional multienzyme complex subunit alpha)
- MAD2L1BP (MAD2L1 binding protein)
- IER5L (immediate early response 5 like)
- OCM (oncomodulin)
- ARL6 (ARF like GTPase 6)
- NME6 (NME/NM23 nucleoside diphosphate kinase 6)
- AMFR (autocrine motility factor receptor)
- CALD1 (caldesmon 1)
- TTF2 (transcription termination factor 2)
- ADHFE1 (alcohol dehydrogenase iron containing 1)
- MS4A6E (membrane spanning 4-domains A6E)
- PLEKHH1 (pleckstrin homology, MyTH4 and FERM domain containing H1)
- GPR62 (G protein-coupled receptor 62)
- OASL (2'-5'-oligoadenylate synthetase like)
- UTP18 (UTP18 small subunit processome component)
- FURIN (furin, paired basic amino acid cleaving enzyme)
- SNX18 (sorting nexin 18)
- PIH1D1 (PIH1 domain containing 1)
- TRPV2 (transient receptor potential cation channel subfamily V member 2)
- SMAD4 (SMAD family member 4)
- OCM2 (oncomodulin 2)
- ACY3 (aminoacylase 3)
- SUOX (sulfite oxidase)
- MGST3 (microsomal glutathione S-transferase 3)
- MDC1 (mediator of DNA damage checkpoint 1)
- DRC2 (dynein regulatory complex subunit 2)
- HELB (DNA helicase B)
- ZMYND8 (zinc finger MYND-type containing 8)
- SLC25A20 (solute carrier family 25 member 20)
- SPECC1L (sperm antigen with calponin homology and coiled-coil domains 1 like)
- LYPLA2 (lysophospholipase 2)
- MPV17 (mitochondrial inner membrane protein MPV17)
- ARMC8 (armadillo repeat containing 8)
- TMEM62 (transmembrane protein 62)
- SLC66A2 (solute carrier family 66 member 2)
- JAK2 (Janus kinase 2)
- TMEM121B (transmembrane protein 121B)
- WDR27 (WD repeat domain 27)
- HOXB13 (homeobox B13)
- PRAF2 (PRA1 domain family member 2)
- HOXC10 (homeobox C10)
- PIRT (phosphoinositide interacting regulator of transient receptor potential channels)
- ABCF2-H2BK1 (ABCF2-H2BK1 readthrough)
- TEKT2 (tektin 2)
- PLCD1 (phospholipase C delta 1)
- GPR135 (G protein-coupled receptor 135)
- LOXL3 (lysyl oxidase like 3)
- PEX16 (peroxisomal biogenesis factor 16)
- RGS2 (regulator of G protein signaling 2)
- PSEN1 (presenilin 1)
- S1PR5 (sphingosine-1-phosphate receptor 5)
- FRMD8P1 (FERM domain containing 8 pseudogene 1)
- BCAT2 (branched chain amino acid transaminase 2)
- PLA2G15 (phospholipase A2 group XV)
- S100A13 (S100 calcium binding protein A13)
- LTBP3 (latent transforming growth factor beta binding protein 3)
- SRGAP1 (SLIT-ROBO Rho GTPase activating protein 1)
- ARHGAP18 (Rho GTPase activating protein 18)
- FKBP8 (FKBP prolyl isomerase 8)
- ATP6V1G2 (ATPase H+ transporting V1 subunit G2)
- SLC5A5 (solute carrier family 5 member 5)
- DNPEP (aspartyl aminopeptidase)
- AMHR2 (anti-Mullerian hormone receptor type 2)
- DTX3 (deltex E3 ubiquitin ligase 3)
- PDE9A (phosphodiesterase 9A)
- NR2C1 (nuclear receptor subfamily 2 group C member 1)
- SEC24D (SEC24 homolog D, COPII component)
- UNC80 (unc-80 subunit of NALCN channel complex)
- MFGE8 (milk fat globule EGF and factor V/VIII domain containing)
- SLC9B1 (solute carrier family 9 member B1)
- TMEM74 (transmembrane protein 74)
- DBNDD2 (dysbindin domain containing 2)
- TTC9 (tetratricopeptide repeat domain 9)
- S100A3 (S100 calcium binding protein A3)
- HERPUD1 (homocysteine inducible ER protein with ubiquitin like domain 1)
- CALM1 (calmodulin 1)
- KRT1 (keratin 1)
- CFAP126 (cilia and flagella associated protein 126)
- CCL7 (C-C motif chemokine ligand 7)
- CERK (ceramide kinase)
- TPBG (trophoblast glycoprotein)
- BAD (BCL2 associated agonist of cell death)
- CHCHD5 (coiled-coil-helix-coiled-coil-helix domain containing 5)
- PANX2 (pannexin 2)
- HOXA11 (homeobox A11)
- RPS16 (ribosomal protein S16)
- CRIPT (CXXC repeat containing interactor of PDZ3 domain)
- HUNK (hormonally up-regulated Neu-associated kinase)
- HOXB5 (homeobox B5)
- GLS (glutaminase)
- TDRD5 (tudor domain containing 5)
- RCBTB2 (RCC1 and BTB domain containing protein 2)
- HORMAD2 (HORMA domain containing 2)
- NID2 (nidogen 2)
- UMODL1 (uromodulin like 1)
- AMPD3 (adenosine monophosphate deaminase 3)
- NNMT (nicotinamide N-methyltransferase)
- PRKAR2A (protein kinase cAMP-dependent type II regulatory subunit alpha)
- EPB41L4A (erythrocyte membrane protein band 4.1 like 4A)
- C9 (complement C9)
- MAPK13 (mitogen-activated protein kinase 13)
- OSBPL8 (oxysterol binding protein like 8)
- GNL2 (G protein nucleolar 2)
- CBX6 (chromobox 6)
- ASMT (acetylserotonin O-methyltransferase)
- RFLNB (refilin B)
- DPP9 (dipeptidyl peptidase 9)
- PHYHD1 (phytanoyl-CoA dioxygenase domain containing 1)
- LHFPL5 (LHFPL tetraspan subfamily member 5)
- ABCF2 (ATP binding cassette subfamily F member 2)
- CHI3L1 (chitinase 3 like 1)
- KDM8 (lysine demethylase 8 (putative))
- MRPS15 (mitochondrial ribosomal protein S15)
- PLXNB1 (plexin B1)
- SGSM3 (small G protein signaling modulator 3)
- NAA20 (N-alpha-acetyltransferase 20, NatB catalytic subunit)
- LGALS1 (galectin 1)
- ERCC1 (ERCC excision repair 1, endonuclease non-catalytic subunit)
- PIGL (phosphatidylinositol glycan anchor biosynthesis class L)
- PSMB8 (proteasome 20S subunit beta 8)
- FRMD8 (FERM domain containing 8)
- SMPD3 (sphingomyelin phosphodiesterase 3)
- SLC39A6 (solute carrier family 39 member 6)
- NIM1K (NIM1 serine/threonine protein kinase)

Gene set: HttQ74 Changed Genes After 1 D Of Induction In PC12 Cells GSE10581
Study: GSE10581
